MGS1349 Murine male age12wk tib anterior 3days post myotoxin injection glycerol v cardiotoxin GSE45577
Mus musculus, Enrichr library SysMyo Muscle Gene Sets

Study: GSE45577
Set type: genes differentially expressed in disease samples or models against controls
Resource: http://sys-myo.rhcloud.com/

Up-regulated or higher (43):
- Itprid2 (ITPR interacting domain containing 2)
- Tmem154 (transmembrane protein 154)
- Ferry3 (FERRY endosomal RAB5 effector complex subunit 3)
- BC028528 (cDNA sequence BC028528)
- Aoc3 (amine oxidase, copper containing 3)
- Prps2 (phosphoribosyl pyrophosphate synthetase 2)
- Zgrf1 (zinc finger, GRF-type containing 1)
- Cenpp (centromere protein P)
- Ncoa7 (nuclear receptor coactivator 7)
- Mcm8 (minichromosome maintenance 8 homologous recombination repair factor)
- Slc71a2 (solute carrier family 71 member 2)
- B3gnt3 (UDP-GlcNAc:betaGal beta-1,3-N-acetylglucosaminyltransferase 3)
- Slc43a3 (solute carrier family 43, member 3)
- Ctdspl (CTD small phosphatase like)
- Pdlim2 (PDZ and LIM domain 2)
- Map3k8 (mitogen-activated protein kinase kinase kinase 8)
- Mxd3 (Max dimerization protein 3)
- Gm36401 (predicted gene, 36401)
- Elmo1 (engulfment and cell motility 1)
- Siral2 (SIR2 antiphage like 2)
- Slc36a4 (solute carrier family 36 (proton/amino acid symporter), member 4)
- BC005537 (cDNA sequence BC005537)
- 1700012B09Rik (RIKEN cDNA 1700012B09 gene)
- Cd109 (CD109 antigen)
- Mex3b (mex3 RNA binding family member B)
- Taf5 (TATA-box binding protein associated factor 5)
- Casp8 (caspase 8)
- Tex30 (testis expressed 30)
- Wrn (Werner syndrome RecQ like helicase)
- Acap2 (ArfGAP with coiled-coil, ankyrin repeat and PH domains 2)
- Lonrf3 (LON peptidase N-terminal domain and ring finger 3)
- Cd2ap (CD2-associated protein)
- Rnf111 (ring finger protein 111)
- Atp10d (ATPase, class V, type 10D)
- Mtbp (MDM2 binding protein)
- Ppil4 (peptidylprolyl isomerase (cyclophilin)-like 4)
- Zfand4 (zinc finger, AN1-type domain 4)
- Fabp7 (fatty acid binding protein 7, brain)
- Aldh3a2 (aldehyde dehydrogenase family 3, subfamily A2)
- Nxt2 (nuclear transport factor 2-like export factor 2)
- Trim6 (tripartite motif-containing 6)
- Golm1 (golgi membrane protein 1)
- Mmp13 (matrix metallopeptidase 13)
